Gene set: LJP007 HCC515 24H-PD-0325901-1.11
Species: Homo sapiens
Database: Enrichr library LINCS L1000 Chem Pert
Set type: genes differentially expressed after treatment with a drug or compound
Resource: https://clue.io/

Up-regulated or higher (97):
SCNN1A, TACSTD2, HLA-B, LCN2, HBD, CAV2, VWF, HMOX1, MEF2C, SLPI, HDAC6, ZNF91, WBP1L, CFB, VAMP1, WDTC1, MUC1, BIN2, FGFR4, VAT1, CCDC92, RHOB, SULT1A1, PIK3R3, MYO6,
H2AC6, LBH, TNNC1, H1-0, MSLN, NEAT1, PGGHG, SEL1L3, MVP, SLC2A3, ABHD4, NUPR1, CAV1, F13A1, FOSL2, FLRT3, SCD, AGR2, NEBL, RETREG1, LTBP3, CYB5A, BAMBI, HTATIP2, RUNX1,
NOTCH1, PDZK1IP1, AKR1C1, GATM, FHL1, S100P, SPON2, MAOB, TPM2, CPD, ANXA4, HSPB8, HBB, BNIP3, PIEZO2, NDRG1, AKR1C2, COL4A1, ME1, YPEL5, FXYD3, CASP7, PRSS23, TM7SF2, NEU1,
HMGCS1, CAPN1, SPINT1, SLC35A3, KDM3A, ARHGEF3, H2BC5, CDH3, ERBB2, VTCN1, ALDH3A2, NR3C1, HSPB1, FGG, S100A10, LAMP2, DUSP1, NNMT, PBXIP1, SHC1, RNF103, GJA1

Down-regulated or lower (121):
CTNND1, MT1H, ZWINT, SPINK5, NT5E, OLFM1, CXCL14, NVL, HMGB2, KIF14, CTNNAL1, CCNA2, LPAR1, ASF1B, MCM10, ETV5, MAFF, DTL, TRIP13, CDC42, EZH2, IGHM, MT1X, TDP1, MAD2L1,
HJURP, COL6A1, IER3, IGHD, TSPAN4, PHLDA1, NOP56, POLE2, PTX3, SNRPB, CDC45, MELK, MCM4, NOLC1, RRM2, PCLAF, DUSP4, CYTL1, PLAT, EIF4EBP1, MTERF3, DSCC1, CDK1, LAPTM4B, FEN1,
CSRP1, PBK, CCL2, GAL, PHLDA2, ATAD2, PTGDS, PRSS3, FANCI, APOBEC3B, MCM7, BIRC5, USP1, RAB20, CDC25A, RFC5, LSM6, GINS1, PMP22, YKT6, CTSK, EXO1, DEGS1, MYC, PCNA,
PTPRN2, GINS2, MARCKS, PLK1, UAP1, GTSE1, TFDP1, CDK4, COL9A3, FST, PNP, SPRY2, MTHFD2, TOP2A, SLC43A3, MCM6, MCM2, EFEMP1, SUV39H1, CCDC86, STX1A, DUSP6, NFIB, ARMCX2, FOSL1,
TM4SF1, ETV1, KCTD12, HSPD1, CCND1, EXOSC9, CDCA4, RFC2, NTRK2, PTGS1, PDGFRA, PCOLCE, CCNF, KIF18B, RFC3, SOX9, SFRP1, MT1G, CDC20, PLAUR, CDC6
